# BRD-K73319509_-666_SW620_6.0_h_40.0_um

Organism: Homo sapiens
Source: Harmonizome dataset LINCS L1000 CMAP Signatures of Differentially Expressed Genes for Small Molecules
Set type: small molecule perturbation
Association: gene-small molecule associations by differential expression of gene following small molecule perturbation
Measurement: gene expression by L1000 assay

Increased expression (35):
- ICAM2 (intercellular adhesion molecule 2)
- BIRC3 (baculoviral IAP repeat containing 3)
- PRKAR2B (protein kinase cAMP-dependent type II regulatory subunit beta)
- PSMD10 (proteasome 26S subunit, non-ATPase 10)
- DPP4 (dipeptidyl peptidase 4)
- LGALS4 (galectin 4)
- PSMD2 (proteasome 26S subunit ubiquitin receptor, non-ATPase 2)
- LCP1 (lymphocyte cytosolic protein 1)
- RCAN2 (regulator of calcineurin 2)
- UBE2A (ubiquitin conjugating enzyme E2 A)
- SERPINB9 (serpin family B member 9)
- RTN1 (reticulon 1)
- TSPAN8 (tetraspanin 8)
- SELENOP (selenoprotein P)
- CAVIN2 (caveolae associated protein 2)
- ENO1 (enolase 1)
- RAB11FIP1 (RAB11 family interacting protein 1)
- LIMA1 (LIM domain and actin binding 1)
- PRSS2 (serine protease 2)
- HOXB7 (homeobox B7)
- IFI27 (interferon alpha inducible protein 27)
- MMD (monocyte to macrophage differentiation associated)
- MICB (MHC class I polypeptide-related sequence B)
- KLF4 (KLF transcription factor 4)
- MYH10 (myosin heavy chain 10)
- RALB (RAS like proto-oncogene B)
- PLAGL1 (PLAG1 like zinc finger 1)
- ALDH1A1 (aldehyde dehydrogenase 1 family member A1)
- SGK1 (serum/glucocorticoid regulated kinase 1)
- NEDD9 (neural precursor cell expressed, developmentally down-regulated 9)
- UBE2E3 (ubiquitin conjugating enzyme E2 E3)
- F2RL1 (F2R like trypsin receptor 1)
- CAMK2N1 (calcium/calmodulin dependent protein kinase II inhibitor 1)
- CRYZ (crystallin zeta)
- SERPINA1 (serpin family A member 1)

Decreased expression (27):
- SULF1 (sulfatase 1)
- IGFBP2 (insulin like growth factor binding protein 2)
- FOLR1 (folate receptor alpha)
- HIRA (histone cell cycle regulator)
- SLC7A11 (solute carrier family 7 member 11)
- LOX (lysyl oxidase)
- DPYSL3 (dihydropyrimidinase like 3)
- TIMP3 (TIMP metallopeptidase inhibitor 3)
- ASCL1 (achaete-scute family bHLH transcription factor 1)
- SORD (sorbitol dehydrogenase)
- ADIRF (adipogenesis regulatory factor)
- XYLT1 (xylosyltransferase 1)
- H2BC8 (H2B clustered histone 8)
- TMEM158 (transmembrane protein 158)
- SLC38A1 (solute carrier family 38 member 1)
- TNNT1 (troponin T1, slow skeletal type)
- TUSC3 (tumor suppressor candidate 3)
- UGDH (UDP-glucose 6-dehydrogenase)
- IL7R (interleukin 7 receptor)
- MMP9 (matrix metallopeptidase 9)
- LBH (LBH regulator of Wnt signaling pathway)
- MSMB (microseminoprotein beta)
- NME4 (NME/NM23 nucleoside diphosphate kinase 4)
- 1060P11.3
- RFC5 (replication factor C subunit 5)
- PMP22 (peripheral myelin protein 22)
- NKX3-1 (NK3 homeobox 1)
